LJP006 HCC515 24H-lapatinib-1.11
Homo sapiens, Enrichr library LINCS L1000 Chem Pert

Set type: genes differentially expressed after treatment with a drug or compound
Resource: https://clue.io/

Up-regulated or higher (35):
AHNAK AKR1C1 AKR1C2 ALDH1A1 ANXA4 CAPN1 CD93 CDH1 CFB CFD EMP2 FRZB GPX2 HMGCS1 HMOX1 KRT5 LPAR6 MUC1 MVP MXD4 NEFH NUPR1 PYCARD RNASE4 SCNN1A
SCPEP1 SERPINA1 SERPINB9 SULT1A1 SYBU SYNE2 TM7SF2 TYROBP VAT1 ZNF589

Down-regulated or lower (41):
TYMS, ACSL1, FABP7, NFATC3, ANP32E, PNMA2, RACGAP1, DUSP6, LY6E, DUSP4, DTL, CRISP3, MAFF, EGFR, EPHA2, HOPX, TYRP1, FGFR3, ITM2A, ABL1, MCM6, FOSL1, SYNJ2, DUSP5, MCM5,
RRM2, CEP55, PCNA, CENPU, ZWINT, RANBP1, LTF, LUM, CYP1B1, PSMD4, IER3, CCND1, HBEGF, EREG, PDE4B, AREG
